Gene list: BRD-K92428232_GSK-461364_PC3_24_h_0.04_um
Species: Homo sapiens
Database: Harmonizome dataset LINCS L1000 CMAP Signatures of Differentially Expressed Genes for Small Molecules
Set type: small molecule perturbation
Association: gene-small molecule associations by differential expression of gene following small molecule perturbation
Measurement: gene expression by L1000 assay

Increased expression (38):
CXCL5 FXR1 NUDT9 ATP1B3 CCN1 MAGEA6 PLK1 H2BC12 PIP MAGEA3 IGL CLSTN1 KPNA2 CXCL2 STOM PEG10 AURKA COL9A3 YTHDF1 PALLD H2BC12L KRT14 ITPR2 TFRC KRT81
COTL1 YES1 CCDC86 POLG2 AQP3 CXADR CALM1 CCL18 PHLDA1 TATDN2 POSTN 1060P11.3 CXCL1

Decreased expression (49):
- CAMK2N1 (calcium/calmodulin dependent protein kinase II inhibitor 1)
- TXNDC9 (thioredoxin domain containing 9)
- ETV1 (ETS variant transcription factor 1)
- TNFAIP6 (TNF alpha induced protein 6)
- AKR1C3 (aldo-keto reductase family 1 member C3)
- CA2 (carbonic anhydrase 2)
- S100A4 (S100 calcium binding protein A4)
- GOLPH3L (golgi phosphoprotein 3 like)
- TMEM45A (transmembrane protein 45A)
- LY96 (lymphocyte antigen 96)
- TNFSF10 (TNF superfamily member 10)
- CDK1 (cyclin dependent kinase 1)
- ENO2 (enolase 2)
- ITGB3BP (integrin subunit beta 3 binding protein)
- G0S2 (G0/G1 switch 2)
- KCNJ2 (potassium inwardly rectifying channel subfamily J member 2)
- S100P (S100 calcium binding protein P)
- CXCL10 (C-X-C motif chemokine ligand 10)
- MRPS2 (mitochondrial ribosomal protein S2)
- CD58 (CD58 molecule)
- MCM5 (minichromosome maintenance complex component 5)
- NREP (neuronal regeneration related protein)
- HBB (hemoglobin subunit beta)
- KRT19 (keratin 19)
- EFS (embryonal Fyn-associated substrate)
- C1orf54 (chromosome 1 open reading frame 54)
- SRSF7 (serine and arginine rich splicing factor 7)
- TOP2A (DNA topoisomerase II alpha)
- TRIB2 (tribbles pseudokinase 2)
- PPP1R3C (protein phosphatase 1 regulatory subunit 3C)
- GUSBP3 (GUSB pseudogene 3)
- PTCH1 (patched 1)
- TST (thiosulfate sulfurtransferase)
- LMO2 (LIM domain only 2)
- PSMB9 (proteasome 20S subunit beta 9)
- TSPAN13 (tetraspanin 13)
- MCM6 (minichromosome maintenance complex component 6)
- GLI2 (GLI family zinc finger 2)
- COPS7A (COP9 signalosome subunit 7A)
- WNT5A (Wnt family member 5A)
- MLPH (melanophilin)
- PLBD1 (phospholipase B domain containing 1)
- CDK14 (cyclin dependent kinase 14)
- FXYD3 (FXYD domain containing ion transport regulator 3)
- EPS8 (EGFR pathway substrate 8, signaling adaptor)
- MUC4 (mucin 4, cell surface associated)
- TSPAN31 (tetraspanin 31)
- CSTA (cystatin A)
- S100A9 (S100 calcium binding protein A9)
